# MYC KD HUMAN GSE22139 CREEDSID GENE 712 UP

Organism: Homo sapiens
Source: ChEA3 benchmark signatures
Content: genes that go up after a single transcription factor is knocked out, knocked down or overexpressed (GEO study)

Genes (281):
ACAT2, ACTB, ACTG1, ACTN1, ACTN4, ACTR10, ACTR3, AIDA, AKAP12, AMIGO2, ANXA1, ANXA2, ANXA2P2, ANXA5, ANXA6, AP2M1, ARF4, ARFGAP3, ARMCX2, ARPC1A, ARPC1B, ARPC2, ARPC3, ARPC5, ATP1B1,
ATP6V0E1, B2M, BASP1, BEX3, BIRC2, BZW1, CALM1, CALM2, CAP1, CAPN2, CAPNS1, CAPZA1, CAV1, CCL2, CCL5, CCN1, CCN2, CCNG1, CD59, CD63, CD99, CDK2AP1, CEBPB, CFL1, CLIC1,
CNN3, COL1A1, COL3A1, COL4A1, COL4A2, COL5A1, COL6A3, COPB1, CRELD2, CSRP1, CT47A7, CTHRC1, CXCL8, CXXC5, CYP1B1, DAD1, DCAF6, DCBLD2, DLK1, DPYSL2, DSTN, DUSP1, DUSP6, DYNC1I2, DYNLT1,
DYNLT3, EDIL3, EEF1A1P9, EID1, EMP1, ENC1, EPDR1, ERRFI1, F2RL1, FILIP1L, FLNA, FN1, FOXD1, FRMD6, FSTL1, FTH1, FTH1P5, GABARAP, GBP1, GBP3, GFPT2, GNAI2, GNAI3, GNAS, GNB2,
GNG12, GNG5, GREM1, GSDME, H2BC12, H3-3B, H3P6, HAT1, HERC5, HEXB, HIF1A, HLA-A, HLA-B, HLA-C, HMGN1, HSP90B1, HSPA5, HSPB1, HYOU1, IER3, IFIT3, IGFBP3, IGFBP4, IGFBP7, IL7R,
ILK, INHBA, IQGAP1, IRF2BPL, ISG15, ITGAV, ITGB1, ITM2B, ITM2C, JAG1, KRT18, LAMB1, LAMC1, LAPTM4A, LASP1, LGALS1, LGALS3, LIF, LOX, LOXL1, LRRC17, MAGED1, MAGED2, MARCKS, MEIS2,
MEST, MFAP2, MGP, MICAL2, MLLT11, MMADHC, MMP9, MORF4L1, MRFAP1, MSN, MT-CO1, MT-CO2, MT-ND2, MT-ND4, MT1HL1, MT2A, MTCH1, MYH9, MYL12A, MYL12B, MYL6, NAGK, NCOA4, NEK7, NFKBIA,
NIPSNAP2, NPC2, NR3C1, NT5E, OAT, P4HA2, P4HB, PCDHGA9, PDGFC, PDIA3, PDIA4, PDIA6, PDLIM1, PDP1, PFN1, PFN2, PKM, PLAU, PLIN3, PLK2, PLS3, PMAIP1, PNPLA8, PPIB, PPP1R18,
PRSS23, PSMA6, PSMB4, PSMC1, PSMD14, PSMD2, PTTG1IP, PTX3, RAB13, RAB1A, RAB6C, RAC1, RAP1B, RBMS1, RCAN1, RHOC, RNASEK, RTL8C, RTN4, S100A10, S100A11, SCRN1, SDCBP, SEC61G, SERINC1,
SERPINE1, SERPINH1, SH3BGRL3, SH3GLB1, SHC1, SLC25A46, SLC38A2, SNAI2, SNX3, SNX7, SPARC, SPOCK1, SPPL2A, SRP9, SYNC, SYPL1, TAGLN, TAGLN2, TALDO1, TAX1BP1, TAX1BP3, TCEAL9, TENM2, TGFB1I1, TGFBI,
TIMP1, TIMP2, TMBIM4, TMBIM6, TMCO1, TMSB10, TMSB4X, TNC, TPM1, TPM4, TPT1, TUBA1A, TUBA1B, TUBA1C, TUBB, TUBB3, TUBB6, UBB, UBC, UBE2E3, USP11, VAMP3, VCL, VIM, WARS1,
WLS, YPEL5, YWHAB, YWHAQ, YWHAZ, ZYX
